CPC019 HA1E 6H-BRD-K99502566-10.0
Homo sapiens, Enrichr library LINCS L1000 Chem Pert

Set type: genes differentially expressed after treatment with a drug or compound
Resource: https://clue.io/

Up-regulated or higher (66):
BCL7A, ETF1, MIF, NUBP2, NR0B1, HBB, GULP1, PRPF4, HOXA11, BNIP3, ADK, BMAL1, B9D2, GPD2, BLOC1S1, AGRN, CACYBP, ATRX, BLNK, INF2, APOE, AURKA, PPP2R5D, HTR2C, CYP2A6,
SPAG1, GP2, HESX1, ANKMY1, DSN1, KLHL26, CCHCR1, GADD45B, AHNAK, CARMIL1, CMPK1, ETS2, AGPAT1, C5, ARID4A, CCDC25, ACHE, DDR1, TGFB2, CDC40, CTTN, ESRRA, ABCA6, CNDP2, ACTL7A,
CAPN1, ATP5PO, LHFPL6, PTPRC, HTR3A, ITGA2B, AP1S1, ABCA5, ARIH1, GYG2, AKR1C1, CPNE3, NR0B2, HADHB, PIP4K2B, DEXI

Down-regulated or lower (36):
- ABCG1 (ATP binding cassette subfamily G member 1)
- ACOX1 (acyl-CoA oxidase 1)
- ADAP1 (ArfGAP with dual PH domains 1)
- ADD3 (adducin 3)
- AHCYL2 (adenosylhomocysteinase like 2)
- ANAPC5 (anaphase promoting complex subunit 5)
- APBB3 (amyloid beta precursor protein binding family B member 3)
- APOA1 (apolipoprotein A1)
- ATP2A3 (ATPase sarcoplasmic/endoplasmic reticulum Ca2+ transporting 3)
- CCKBR (cholecystokinin B receptor)
- CDKN1A (cyclin dependent kinase inhibitor 1A)
- CELF2 (CUGBP Elav-like family member 2)
- COX7A2 (cytochrome c oxidase subunit 7A2)
- COX7B (cytochrome c oxidase subunit 7B)
- CRHR2 (corticotropin releasing hormone receptor 2)
- DCK (deoxycytidine kinase)
- DUSP7 (dual specificity phosphatase 7)
- ELAVL1 (ELAV like RNA binding protein 1)
- ELOC (elongin C)
- H3C11 (H3 clustered histone 11)
- HEMK1 (HemK methyltransferase 1, mitochondrial release factors N(5)-glutamine)
- HMGA2 (high mobility group AT-hook 2)
- IRF5 (interferon regulatory factor 5)
- KRT8P12 (keratin 8 pseudogene 12)
- OXA1L (OXA1L mitochondrial inner membrane insertase)
- OXCT1 (3-oxoacid CoA-transferase 1)
- PAGR1 (PAXIP1 associated glutamate rich protein 1)
- PRSS23 (serine protease 23)
- RAP2A (RAP2A, member of RAS oncogene family)
- RETREG2 (reticulophagy regulator family member 2)
- SLC27A3 (solute carrier family 27 member 3)
- TERF2IP (TERF2 interacting protein)
- TMEM109 (transmembrane protein 109)
- TMEM258 (transmembrane protein 258)
- TP53BP1 (tumor protein p53 binding protein 1)
- YRDC (yrdC N6-threonylcarbamoyltransferase domain containing)
